# BRD-A18579359_wiskostatin_HA1E_6.0_h_10.0_um

Organism: Homo sapiens
Source: Harmonizome dataset LINCS L1000 CMAP Signatures of Differentially Expressed Genes for Small Molecules
Set type: small molecule perturbation
Association: gene-small molecule associations by differential expression of gene following small molecule perturbation
Measurement: gene expression by L1000 assay

Increased expression (63):
COL3A1 DHCR24 CDH11 SQSTM1 CXADR HSPA6 FDPS SLC38A2 SQLE KCNJ2 CYP51A1 SCD TOB1 GJA1 NDFIP1 CA2 CDH17 MARCHF6 DHCR7 FCGBP TPP1 CPA3 GNPDA1 QPRT MSMO1
ACAT2 HMOX1 IDI1 FBN1 HBP1 RNASE4 C6orf62 1060P11.3 MTSS1 PTPRC IRS2 ANKRD10 INSIG1 NEAT1 SERPINI1 CPE CCNG2 RGS5 DNAJC12 SC5D ARL4C DPP4 HEPH HMGCS1 PEG10
FDFT1 GULP1 SPINK4 LSS CLCA1 ENPP1 GPR37 RGCC TPD52L1 PTPRK LRRN3 CXCL10 MMP12

Decreased expression (49):
DDX10, TACSTD2, NFKBIA, LRRFIP1, GADD45A, WNT5A, EGF, SERPINE1, MT1G, MT2A, GADD45B, JUN, EFEMP1, PLAC8, CCL20, CCND1, MT1H, MOK, PI3, PALLD, PLAT, MYC, XIST, RRS1, MAP2K3,
CNN1, ENC1, S100A8, CHRDL1, RPIA, SERPINB2, IER3, CDC25A, DDX21, NUP98, EDN1, MT1E, G0S2, MT1X, KRT7, CSRP1, CCL2, PLP1, GNAS, MT1F, MAGEA12, BZW2, SFRP1, SRSF6
